# Transcription Factors Encoding Genes Enriched In Myelinating Oligodendrocytes PMID25186741

Organism: Mus musculus
Source: Enrichr library HDSigDB Mouse 2021
Set type: gene signatures collected for Huntington's disease research
Resource: https://www.hdinhd.org/

Genes (10):
Barx2 Carhsp1 Myrf Nfe2l3 Nkx6-2 Olig1 Pou3f1 Sox10 Sox8 Sp7

Study: PMID:25186741
